Organism: Homo sapiens
Source: Enrichr library Sciplex Drug Perturbation Signatures 2025
Set type: genes differentially expressed after treatment with a drug or compound
Resource: https://jaspar.elixir.no/

Up-regulated or higher (497):
ABCA3, ABCD4, ABCE1, ABL2, ACACA, ACSM3, ACSS2, ACTG1, ACTN4, ACVR1, ADGRV1, AFF1, AFG1L, AHCYL1, AKAP10, AKAP8L, ALDH1A2, ANK1, ANK3, ANO10, ANXA11, ANXA7, AP4E1, APOC1, ARHGAP4,
ARHGAP6, ARHGEF11, ARID1A, ARID1B, ARIH1, ARL15, ARMH4, ASCC3, ASH2L, ATAD2, ATAD2B, ATG7, ATL2, ATM, ATP11C, ATP5F1D, ATP6V1H, BABAM2, BAZ1B, BBX, BCL2L1, BCL6, BMPR2, BRIP1, BTBD7,
BTBD9, BUB1B, BUD23, CAPN2, CAPZB, CBX5, CCDC138, CCSER2, CD164, CD63, CD81, CDK12, CDK19, CDK5RAP1, CDK5RAP2, CENPL, CEP20, CEP83, CFAP44, CHCHD3, CHD1, CHD9, CINP, CLCN3, CLNS1A,
CLOCK, CMBL, CMC4, CNOT1, CNOT2, CNOT6L, CNTNAP2, COA1, COG4, COG5, COL4A5, COPA, COX7A2L, COX8A, CPPED1, CPQ, CR1L, CRADD, CREB5, CRK, CSDE1, CTSD, CUL4A, CUX1, CWC27,
CYRIB, DCBLD2, DDX42, DENND1A, DENND4A, DFFA, DHCR7, DHDDS, DIP2B, DLG1, DLGAP3, DMD, DNAH14, DNAJB14, DNAJC21, DNAJC6, DSN1, DYM, DYNC1LI1, DYNC1LI2, EEIG2, EGLN3, EIF2AK3, EIF2AK4, EIF2B3,
EIF4G2, EMC3, EP400, EPG5, EPHA4, EPM2AIP1, ESCO2, EXOC2, EXPH5, EYA3, FAM193A, FANCA, FBXO11, FBXO17, FBXW8, FER, FN1, FRYL, FYCO1, GAK, GALK2, GALNT2, GANAB, GIGYF2, GLG1,
GMDS, GNGT1, GPBP1L1, GRB10, GTF2H1, GTF2IRD1, H3-3B, H3C4, HAT1, HBG1, HCFC1, HDLBP, HECTD4, HIC2, HM13, HMBOX1, HS2ST1, HS3ST3A1, HSP90AB1, HSP90B1, HSPA5, IARS1, IBTK, ICE2, IGF2BP1,
IGF2BP2, IGF2R, IL10RB, ILF2, INVS, IQGAP2, ITCH, ITGB3BP, ITPR1, JMY, JUP, KCNJ6, KCNQ5, KDELR2, KHDC4, KIAA0232, KIF13A, KIF1B, KIF21A, LARP1, LARP4B, LIMK1, LITAF, LOC112694756, LRPPRC,
LYL1, LYN, MACO1, MAGT1, MAP4K3, MAPK8, MAPKBP1, MARCHF7, MATR3, MBD5, MBTD1, MCM4, MED13L, MED15, MEIOB, MGA, MLEC, MLLT10, MMUT, MRPL13, MTCL2, MTHFR, MTOR, MVD, MYADM,
MZF1, NAA11, NAA15, NAA16, NAA25, NCALD, NCKAP1, NCOA1, NCOA3, NDUFAB1, NF1, NF2, NFIA, NIBAN1, NLRP1, NOP58, NPM1, NRF1, NSD2, NT5C2, NT5DC2, NUCB1, NUCB2, NUP188, NUP210,
NUP43, NUP98, OLA1, ORC6, OSBPL10, OSBPL8, OXR1, PABPC1, PACS1, PALB2, PARP4, PCDH9, PCLAF, PDCD11, PDE4A, PDIA3, PDIA6, PDSS2, PDZD8, PEX26, PFKFB4, PHB2, PHLPP1, PI4KA, PIEZO1,
PIK3CB, PKIB, PKM, PKN2, PLEKHA2, PLIN3, PLOD3, PMM2, PNPT1, POC1B, POLE, POLR1A, POLR2A, PPHLN1, PPIL2, PPM1H, PRKCB, PRKDC, PRKRA, PRKRIP1, PRPF38B, PRRC2B, PRRC2C, PTPRJ, PUM3,
R3HCC1L, R3HDM1, R3HDM2, RAB1A, RAB3GAP1, RAB40C, RAB6A, RAD51AP1, RAD54B, RAD54L, RAI14, RAP1B, RARS1, RBM5, RECQL5, REEP5, RHOBTB3, RHOQ, RHPN2, RINT1, RLF, RMI1, RNF121, RNF41, RORA,
RPL14, RPL27, RPL3, RPL30, RPL32, RPL37A, RPL39, RPL5, RPLP0, RPLP1, RPN2, RPRD1A, RPS14, RPS2, RPS23, RPS5, RPS6KB1, RSBN1L, RSF1, RSU1, RTF2, RUNX1, RUVBL2, SCARB1, SCFD2,
SDF4, SEC24C, SEL1L3, SENP6, SERTAD2, SETX, SHB, SIK2, SIMC1, SINHCAF, SLAIN2, SLC23A1, SLC25A21, SLC30A5, SLC33A1, SLC38A6, SLC7A2, SLIT2, SLMAP, SMAD2, SMAD4, SMAD6, SMARCC2, SMCHD1, SMIM44,
SND1, SNRPC, SORBS1, SORCS1, SPATS2, SPG7, SPIDR, SPNS1, SPPL2B, SPTBN1, SPTLC2, SQLE, SRBD1, SREBF1, SRRM1, SRRM2, SSH2, SSR1, SSR2, ST3GAL2, ST6GAL1, STAM, STEAP1B, STIM1, STK4,
STRBP, STRN, STRN3, STX6, STXBP5, SUCLG1, SUCO, SUGP2, SUPT3H, SYNJ1, TAFA2, TALDO1, TANK, TATDN1, TBC1D14, TBC1D5, TCF7L2, TGFB1, THADA, THRB, TIAM2, TM9SF3, TMEM116, TMEM168, TMEM182,
TMEM209, TMEM268, TMEM97, TNRC18, TNRC6C, TRIM37, TRIM56, TRIP11, TRUB2, TUBB, TUG1, TXNIP, U2SURP, UBAP2, UBB, UBE2B, UBE2D2, UBE2D3, UBE2J2, UBE2K, UBE4A, UBQLN1, UBR1, UIMC1, URM1,
USO1, USP12, USP48, USP7, VAPB, VKORC1L1, VMP1, VRK3, WASL, WDFY3, WDHD1, WDR19, WDR59, WDR70, WDR73, WDR76, WDR83OS, WDSUB1, WT1, WWOX, XKR3, XPO1, XPR1, YEATS2, YIF1B,
YME1L1, ZC3H13, ZC3H3, ZCCHC7, ZDHHC20, ZEB2, ZER1, ZFC3H1, ZFR, ZNF107, ZNF148, ZNF207, ZNF3, ZNF566, ZNF618, ZNF680, ZNF785, ZNF791, ZNF800, ZNF83, ZSWIM6, ZZZ3

Down-regulated or lower (499):
TAC4, POLK, FNBP4, RPS10, PPP4R3A, RPL15, NCOA2, SPOP, TFCP2, SNX6, PIBF1, MAP1B, SOS1, ARID2, AKR1B10, UQCRH, CERS6, PTPN11, ZFPM2, SERPINB9, PTPN12, DCTN4, PDCD6IP, ORAI2, BAG6,
KSR1, HNRNPR, KIAA1958, REPS1, DTNBP1, FXR1, PLD3, HYCC1, MCAM, SH3D19, PSME4, CHST11, PTPN1, SLC12A2, MAML2, CA8, RAPGEF2, NUSAP1, PRUNE1, PFKP, SLC25A13, NUFIP2, SIN3A, COMT, DIAPH1,
ILRUN, GOLGA2, TRIM24, TESK2, ACBD6, SUZ12, VCL, LSM14A, GPR107, ATP7B, RAP1A, ETF1, LNPEP, CDC123, KPNA2, MMS19, MDM2, RTN4, TOPBP1, CDC42BPA, TM9SF2, DAND5, OCIAD1, CSNK1G2, SLC10A7,
POLE2, RPS24, ANKRD28, PPM1F, PFKFB3, TNIK, SPAG9, SMYD3, KMT2C, SLC25A15, CHCHD2, RPS6KA3, PSEN1, CLASP2, FANCL, MAN1A2, ENPP3, TERF2, PDE3B, NBEAL1, CMSS1, AGO1, CORO1C, CDCA2, MAP3K1,
EIF3M, DMXL1, DNAJC1, CAPZA2, P4HB, TBC1D22B, TMEM230, IST1, TTC17, RNF114, DNAJC5, HSP90AA1, MTF2, RNF24, RPS3, MFGE8, SYTL2, ZNF367, CASS4, RNF38, PEX14, TOMM70, TLK1, FAM135A, CTDSPL,
TASP1, PHACTR2, PPARD, ATG5, BRAF, GMPR, PRKCA, TPM4, LARGE1, UBTF, INTS7, SLC24A3, PKP4, TOP2B, RPRD2, CUL3, PDS5A, GOLGB1, RALGAPA1, PHKB, LRP12, RERE, TOP2A, MSN, ASPH,
TACC3, BRK1, GCLM, THEM4, KIF2C, CCSER1, ASXL1, RPS17, FANCI, KMT2E, TAF15, MCU, NALF1, CCDC88A, TRAPPC10, APRT, REV3L, TUSC3, BSG, BUB1, NR6A1, NFAT5, RUFY2, AOPEP, WSB1,
CYBRD1, TTC28, ATF7IP2, MYLIP, RPS12, CLTC, NSMCE2, LRIF1, RPL27A, TUT4, APLP2, CEP85L, TRIM27, ASPM, FHIT, RC3H1, IPO7, UBE4B, IREB2, FBXO34, MICU1, MAP4, IL23R, EYS, RICTOR,
MARCHF3, BCL2L13, GAPVD1, MBNL2, REEP3, VARS1, MACF1, USP47, CCDC125, SLC1A5, RPL11, POU2F1, PPP2R2D, FCHO2, PCTP, VTI1A, GRID1, ZNF217, PCNX4, PCMT1, ZMYND8, LEPROT, CARD11, PSMA1, CPSF2,
TENT2, CADM2, NFYC, UBE2R2, PAFAH1B2, LTBP1, SEMA3A, EPRS1, POLR2E, FUT8, PCSK6, RDX, AK2, TAX1BP1, SUSD6, EPHB6, IFT74, PRKCSH, CACUL1, CEP170, SLC7A11, ABCB8, WWC2, PFN1, NDUFS1,
ECD, DST, BCOR, SQSTM1, VPS72, TPP2, AGL, RSRC1, CDK6, MACC1, GMPS, RPS21, ITGB1BP1, ERGIC1, MYO1D, ZBTB35, NUDT4, SATB2, KPNA4, ARHGAP21, TMEM135, INSIG1, BLVRB, FBH1, ANKRD17,
FAM117B, CENPE, JMJD1C, ITGB5, MCPH1, WASF2, ENO1, RNF115, FBXW7, PPRC1, UBR5, AHDC1, CLASP1, TRIM25, CAB39, UBE3D, MBOAT7, SAMD8, SPECC1, DOCK8, AFF4, EIF4G3, SLC25A16, VIRMA, EIF3I,
PIP5K1B, AFDN, TNFRSF10B, GALNT15, DSG2, AGO2, NAP1L1, GMCL1, FOSL1, CARM1, WNK1, HERC1, LAPTM5, MIGA2, UBA6, GART, P2RX1, CDR2, TRIT1, PPP2R5E, SACK1A, HACD3, SEH1L, TMCC1, SCMH1,
ATP6V0A2, PTP4A2, KHDRBS1, MRTFA, CWC22, CSE1L, ZNF346, HDGF, CFAP161, AKIRIN1, PLEKHA5, HLCS, EGLN1, SMG5, BCLAF1, LDLR, QKI, SF3B3, SFTPA2, PTGES2, TMEM108, VHL, HNRNPD, ANAPC10, UXT,
ADNP, ATP2B4, AGO3, CMIP, DEAF1, BAIAP2L1, HDAC7, MNAT1, SIPA1L3, NMU, CELF2, CTBP2, MIS18BP1, UTRN, SH2B3, BICRAL, HSPG2, SMARCA4, ERP44, DIAPH3, CHD4, CD2AP, MACROH2A1, MAP4K4, CMC1,
MEGF8, STAT5A, ZBTB11, SLC11A2, BMPR1A, RCC1L, CBR4, ESF1, ZNF644, ATP13A3, FOXK1, ERLEC1, TMEM181, FADS2, TSG101, EML4, STON2, RASA3, HDAC1, DCAKD, PTPN7, ZRANB3, RABGAP1L, EEF2, MUSK,
HP1BP3, DHX36, SMC1A, SEC11A, SGMS1, KIF14, EPS15, SS18L1, E2F3, MAPK1, SLC5A3, VPS13B, RPL35, CCNI, GBE1, HIP1, KNL1, DSTYK, TTC7B, MINDY3, DCAF6, PRIMPOL, TRRAP, BAZ2B, CPED1,
PICALM, SAFB, MEF2C, ADGRB3, PALS2, ELOF1, FGF13, HDAC2, ACSL4, SMAD3, CAPRIN1, SSBP3, CNOT10, PSMD3, SPIRE1, USP20, SPG11, DCHS2, RNF168, GATA2, SIPA1L1, ZC3HAV1, SLC6A6, CBFA2T2, SBNO1,
KIF2A, IPO9, GLYR1, MORF4L2, EIF1, RBM10, OPA3, MYO9B, MLXIP, CDK17, SRPK2, MYB, FAF2, GSK3B, GATA3, FAF1, ARHGAP11B, RPL23A, KANSL1, RAB31, ZNF160, ADAMTS3, FOXJ3, SCAF4, SAMSN1,
GPC5, TFRC, CLIC1, RBL2, RAB11FIP1, NPRL3, DNM2, L2HGDH, OSBPL3, MAN1A1, RCC2, ALS2, NAA50, SDCCAG8, BIRC6, ZNF445, TRPC4AP, PRKAA1, ITM2B, JARID2, FLT1, CENPF, UCK2, CDC27

Set: K562 SIRTINOL 100NM 24H
